KISS1R GALANIN
Homo sapiens, Enrichr library LINCS L1000 Chem Pert Consensus Sigs

Set type: genes differentially expressed after treatment with a drug or compound
Resource: https://maayanlab.cloud/sigcom-lincs/#/Download

Up-regulated or higher (242):
RTN1, SYBU, AKAP12, PLA2G2A, TMCC1, GAREM1, PTCH1, PRDX2, CARD10, NEBL, DLK1, RPIA, UGT2B4, EFNA1, ADRB2, PEG10, XK, MINK1, LIF, CD58, CCL20, TAPBP, ARNT2, STMN4, GPRC5A,
MID1, SLC26A3, CREBBP, VTN, FABP7, STMN2, MICU2, CHGB, COX5B, EIF5A, APOD, RGS4, LY6G6D, ABLIM1, FRZB, MAB21L1, TWNK, DNMBP, UFM1, EDN3, CDH5, GPM6B, FBLN1, TRIB3, E2F5,
RGS3, SORBS3, SERINC5, ALOX5, OPN3, IGF2BP3, AQP9, UCHL1, SRGN, SCGB2A2, VSNL1, TUBA4A, TSPAN12, ZFP36L1, TNS3, TGOLN2, CDH19, ATP1A2, LBP, EFR3A, REEP1, LEF1, CASP2, FSD1, SCG5,
VWF, PKP2, ETHE1, APMAP, PAPSS2, SLC30A1, DKK3, TUBB2B, MBNL2, MXI1, CHMP4A, GGH, ACVR1B, NRCAM, FZD7, EXT1, TMX4, NRIP3, TFF3, RELB, GPM6A, RNASE1, C9, PTGDS, RORA,
FGG, CLCA1, CCDC92, TNNC1, PYGB, FKBP1B, LSM5, SORBS1, FGL1, CHCHD7, CCNF, FAIM2, B4GALT5, MAPKAPK5, C1S, POLR1D, FGF9, IRS2, ABCB1, HOXB7, PDE4B, HILPDA, TENM3, AREG, SCRG1,
GAP43, ITIH5, SHC1, RAB20, HMG20B, TST, AOC1, AMMECR1, ASS1, SERPINA3, NDRG4, WDR7, KRT20, GRIA2, SLC26A2, FOXO1, PCK1, ATP2A2, UGT2B17, RAI2, GRIK2, SCNN1A, CFB, ALOX5AP, MEP1A,
MCAM, TRIM37, ALDH1A2, EFNA4, NEK3, MMD, ZMYND8, HEATR1, CDH17, SYT1, KCNK3, TMEM45A, SDC3, CH25H, PCK2, NAV2, EPHB2, KRT81, FZD2, PIP5K1B, PTPRE, GALNT6, HMGCS2, PPP2R2B, EIF2S3,
ORC1, COL14A1, TSC22D1, TMEM176A, FGB, CLU, NR2F1, APOLD1, PACSIN2, FABP1, NEFM, PLAT, SCGB1D2, CHD7, MGLL, PADI2, KRT23, AZGP1, NDUFB8, UGDH, CACNA2D2, SLC7A1, GRB14, USP14, USP7,
C4BPA, TMEM14A, TMEM176B, CRP, BACH2, DAXX, TSPAN7, BIRC3, SH3BGRL, PUF60, GTF3A, HSPA2, ADAM23, ODC1, LYPLA1, RAPGEF5, RNF19B, RUBCNL, JCHAIN, S100B, CIAPIN1, GDPD5, FZD10, COG2, PNMA8A,
CPM, COXFA4, PKIG, LDB3, NEFH, RBP1, PIP, RIMS3, PLEKHM1, JARID2, SOSTDC1, PHF20, ZNF423, FGA, SYNE2, CYP4B1, PTPRO

Down-regulated or lower (245):
ABCC4, ABHD4, ACTA2, ACTN1, ACTN4, ADAM28, ADGRE1, AHI1, AK4, ALG8, AMIGO2, ANGPT1, ANPEP, ANXA10, ANXA3, APOL1, ARMCX2, ASPH, ATP10A, ATP8B4, AZU1, BAG2, BBOX1, BCAT1, BIN2,
BSPRY, CA2, CA9, CAPN2, CCL2, CCL8, CCN1, CCN2, CCNG1, CCP110, CD40, CDC42, CENPE, CHFR, CHMP6, CITED2, CLDN10, CLEC11A, CLINT1, CNDP2, COLEC12, COTL1, CRISP3, CRK, CRLF1,
CRTAP, CSNK1E, CSRP1, CST1, CST3, CTSE, CTSH, CTSZ, CXCL10, CXCL11, CXCL9, DAP, DAPK1, DCK, DCPH1, DDX60, DPP4, DSG3, DSP, DUOX2, DUSP1, DUSP2, DUSP22, EGR1, ELL2,
ENPP1, ENTPD3, EPCAM, EPS8, EPS8L2, ERAP2, ETS2, EXOC5, FAM111A, FBP1, FGFR3, FLNA, FN1, FOXC1, FPGS, FRMD4B, FSCN1, GAS1, GCNT1, GMDS, GRAMD2B, GRSF1, GSN, HACD1, HDGFL3,
HERC6, HLA-DQB1, HOMER3, HPGD, HS3ST1, HSP90B1, HSPA1A, IARS2, ID1, IDO1, IFI44, IFI44L, IFRD2, IGHMBP2, IRF7, KCNJ15, KCTD12, KIF20A, KRT17, KRT19, KRT5, KRT7, KYNU, LGALS2, LPAR6,
LRRC15, LYZ, MAFB, MANF, MAP7, MCOLN1, MDFIC, MMP14, MMP9, MNAT1, MON2, MSRA, MUC4, MUC5AC, MX1, MYBL2, NADSYN1, NANOG, NHERF1, NID2, NPR3, NPY, NQO1, NR1D2, NRP1,
NSMF, NTS, NUCB2, OAS3, OGFRL1, P4HB, PARP2, PAX6, PDIA3, PER3, PFKFB2, PFKP, PHACTR2, PHIP, PHLDA1, PIEZO1, PIN1, PITX1, PKM, PLK2, PLPP1, PLS3, PNN, PPP1R14B, PPP2R5E,
PSCA, PTER, PTPRK, PURA, RAB23, RAB25, RAB3B, RASA4, RBPMS, REG1A, RHOB, RIPOR2, RSAD2, RUFY3, RUNX1, S100A10, S100A11, S100A2, S100A8, S100A9, SAMD9, SAXO6, SDC2, SELL, SET,
SFN, SFRP1, SGK1, SIX1, SLC15A2, SLC17A9, SLC27A2, SLC35A3, SLC39A6, SLC4A4, SLC6A14, SMARCA2, SORD, SPATA20, SPP1, SPRR1A, SPRR1B, SPRR3, SQOR, SRBD1, STAT1, STK26, TACSTD2, TAGLN, TBC1D1,
TBC1D9B, TBX2, TCN1, TENM4, TENT5A, TFF1, TIMM22, TNFRSF14, TRIM22, TSPAN13, TSPYL5, TXN, UPK1B, UTP3, VEGFC, WNT5B, XPO7, ZDHHC11, ZMYND11, ZNF589
